# BRD-K81528515_nilotinib_SKBR3_3_h_3.33_um

Organism: Homo sapiens
Source: Harmonizome dataset LINCS L1000 CMAP Signatures of Differentially Expressed Genes for Small Molecules
Set type: small molecule perturbation
Association: gene-small molecule associations by differential expression of gene following small molecule perturbation
Measurement: gene expression by L1000 assay

Increased expression (14):
1060P11.3 CA12 CPS1 CRISPLD2 CXCL12 CYP1B1 EGR3 HOXC6 IGFBP5 IMPA2 MAFB NR2F2 PTPRN2 SLC19A2

Decreased expression (33):
ACAA1, ADRB2, ANXA3, BCAT1, CADM1, CHI3L1, CLIC5, COL1A1, COL1A2, COL4A5, DDX3Y, DKK3, FEZ1, GUSBP3, LYZ, MMP12, MMP7, NEDD9, PIP, RELN, RGCC, SCGB1A1, SLC7A11, SLPI, SORL1,
SPARC, SPP1, TAGLN, TFAP2B, TGFBR3, TIMP3, TM4SF1, TSEN2
